TNNT2
Homo sapiens, Harmonizome dataset CM4AI KOLF21J CRISPRi Gene Perturbation Atlas

troponin T type 2 (cardiac). The protein encoded by this gene is the tropomyosin-binding subunit of the troponin complex, which is located on the thin filament of striated muscles and regulates muscle contraction in response to alterations in intracellular calcium ion concentration. Mutations in this gene have been associated with familial hypertrophic cardiomyopathy as well as with dilated cardiomyopathy. Transcripts for this gene undergo alternative splicing that results in many tissue-specific isoforms, however, the full-length nature of some of these variants has not yet been determined. [provided by RefSeq, Jul 2008] (NCBI Entrez Gene Database, 7139)

Set type: gene perturbation
Association: gene-gene perturbation associations by differential expression of gene A following perturbation of gene B
Measurement: gene expression by RNA-seq

Increased expression (206):
CHRM4 FETUB FAM90A1 ZFP28 MYZAP NPIPA3 LANCL3 ABHD15 HRH1 GABRG1 SOWAHD GNA15 FNDC9 GZMM SLC35D3 XCL1 SMIM41 C1QTNF12 TNS1-AS1 CFAP90 INSL3 MID2 STRC NAT14 SIX2
PDILT NLRP10 CIITA KCNE1 SNRPN TCP11 FOXA2 CAPN14 CYP2E1 PCDHA3 HMGCLL1 UPK3B GYPB C6orf58 GPR21 MTTP FFAR4 SLC25A41 SLC25A47 KHDC3L MUC6 TNIP3 GPR55 REN SLC6A7
PTGER1 IL4I1 IL12RB1 MDFIC2 H3-5 MAIP1 PHF24 SPATS1 HAO2 ST6GALNAC2 CAPN9 FMOD MYOCOS GPRASP3 CD8B2 H3C3 CFAP276 CPHXL GARIN4 FNDC11 KASH5 CFAP119 CEACAM8 SLC2A5 RAB36
HSPB6 MYH13 ZIC4 CXCL14 CATSPER1 FCGR2A PIK3CG AMBP KCNT1 OR2L2 MYL10 SPATA25 KCND3 GPR85 PGA5 SBSN CCR8 RASAL3 CCDC17 GNRH1 PIK3R6 SCML4 CAMK2B HMGCS2 SLC6A17
NPFFR1 CBX8 DRD2 NUPR1 BTNL3 TESPA1 SLA2 TRPM8 KCNJ11 FGF16 USP17L2 WDFY4 FCN3 ZP1 SAP130 LMOD3 TAT CIMIP7 KLHDC1 SERPINB2 CNR2 C10orf105 C14orf119 GJC2 LRRC24
MZB1 MMAA LGALS14 CTRB1 GPS1 KLK6 MSR1 CHIT1 RBM28 TPPP2 PRSS38 F13B SHOX KIAA1755 HMX3 GPAT2 MS4A12 ATOH1 SPAG8 YEATS4 APOA1 PITX2 CYP4B1 MAP3K8 IL23R
RNASEL LOC102724877 FGF4 PLA2G10 GPRC5D LRRC61 BHMT2 SPINK14 ADAM29 GSTO1 RGPD5 BIN2 TAS2R13 TAS2R43 KCNH3 RSPH1 NECTIN1 CARF VWA8 C11orf52 NOXO1 EIF5A2 TIRAP ABCG5 LATS2
CSPG4 EIF3M PRRC2B SP100 C18orf32 NOMO1 PRKX YPEL2 IDH2 GSR OVCH2 CFAP99 NPM2 WDR81 CEPT1 RIOX1 MYO7A PRB2 SINHCAF STPG1 ANLN NFKBID SLC30A3 DYDC2 PTPN11
SELENOV UPF1 FBLIM1 ARHGAP12 ELF1 SEC22C

Decreased expression (84):
- LHX6 (LIM homeobox 6)
- IKZF3 (IKAROS family zinc finger 3)
- CLTRN (collectrin, amino acid transport regulator)
- TMEM171 (transmembrane protein 171)
- LBP (lipopolysaccharide binding protein)
- PTGER2 (prostaglandin E receptor 2)
- GMFG (glia maturation factor gamma)
- OR6A2 (olfactory receptor family 6 subfamily A member 2)
- C8orf74 (chromosome 8 open reading frame 74)
- TRPA1 (transient receptor potential cation channel subfamily A member 1)
- FAM216B (family with sequence similarity 216 member B)
- TECTA (tectorin alpha)
- VWC2L (von Willebrand factor C domain containing 2 like)
- ACAN (aggrecan)
- MBLAC1 (metallo-beta-lactamase domain containing 1)
- CD163L1 (CD163 molecule like 1)
- IZUMO3 (IZUMO family member 3)
- DEFB131B (defensin beta 131B)
- PGGHG (protein-glucosylgalactosylhydroxylysine glucosidase)
- PRXL2A (peroxiredoxin like 2A)
- ABHD14B (abhydrolase domain containing 14B)
- SLC9A2 (solute carrier family 9 member A2)
- SCIMP (SLP adaptor and CSK interacting membrane protein)
- REC114 (REC114 meiotic recombination protein)
- TMEM230 (transmembrane protein 230)
- IDO2 (indoleamine 2,3-dioxygenase 2)
- TLE2 (TLE family member 2, transcriptional corepressor)
- OAS3 (2'-5'-oligoadenylate synthetase 3)
- CPED1 (cadherin like and PC-esterase domain containing 1)
- FAM153A (family with sequence similarity 153 member A)
- PRIMA1 (proline rich membrane anchor 1)
- EPN3 (epsin 3)
- KCNJ10 (potassium inwardly rectifying channel subfamily J member 10)
- CCDC152 (coiled-coil domain containing 152)
- SPDL1 (spindle apparatus coiled-coil protein 1)
- LSMEM1 (leucine rich single-pass membrane protein 1)
- ABCG8 (ATP binding cassette subfamily G member 8)
- ABCB5 (ATP binding cassette subfamily B member 5)
- STAMBP (STAM binding protein)
- VSTM1 (V-set and transmembrane domain containing 1)
- ADCY7 (adenylate cyclase 7)
- GET4 (guided entry of tail-anchored proteins factor 4)
- ADGRA3 (adhesion G protein-coupled receptor A3)
- CRTAP (cartilage associated protein)
- G0S2 (G0/G1 switch 2)
- LIF (LIF interleukin 6 family cytokine)
- MGP (matrix Gla protein)
- POU3F4 (POU class 3 homeobox 4)
- ANKRD36 (ankyrin repeat domain 36)
- PPCS (phosphopantothenoylcysteine synthetase)
- JAKMIP1 (janus kinase and microtubule interacting protein 1)
- CASQ1 (calsequestrin 1)
- SPRYD4 (SPRY domain containing 4)
- GABARAPL1 (GABA type A receptor associated protein like 1)
- ZNF343 (zinc finger protein 343)
- SETDB1 (SET domain bifurcated histone lysine methyltransferase 1)
- MKLN1 (muskelin 1)
- RAD54L2 (RAD54 like 2)
- SEC13 (SEC13 homolog, nuclear pore and COPII component)
- PAQR8 (progestin and adipoQ receptor family member 8)
- TMEM70 (transmembrane protein 70)
- YAF2 (YY1 associated factor 2)
- PRSS35 (serine protease 35)
- ATP6V1G2 (ATPase H+ transporting V1 subunit G2)
- CCDC73 (coiled-coil domain containing 73)
- SPN (sialophorin)
- ZCWPW1 (zinc finger CW-type and PWWP domain containing 1)
- HTR1A (5-hydroxytryptamine receptor 1A)
- MCF2 (MCF.2 cell line derived transforming sequence)
- CFAP58 (cilia and flagella associated protein 58)
- COMMD8 (COMM domain containing 8)
- EIF4EBP3 (eukaryotic translation initiation factor 4E binding protein 3)
- WDHD1 (WD repeat and HMG-box DNA binding protein 1)
- RBM22 (RNA binding motif protein 22)
- ASB18 (ankyrin repeat and SOCS box containing 18)
- SPTAN1 (spectrin alpha, non-erythrocytic 1)
- H2BC13 (H2B clustered histone 13)
- UNC13D (unc-13 homolog D)
- PIAS3 (protein inhibitor of activated STAT 3)
- CFAP92 (cilia and flagella associated protein 92 (putative))
- KLKB1 (kallikrein B1)
- MYG1 (MYG1 exonuclease)
- FNDC5 (fibronectin type III domain containing 5)
- DSTYK (dual serine/threonine and tyrosine protein kinase)
